Organism: Rattus norvegicus
Source: Enrichr library DrugMatrix
Set type: genes differentially expressed in rat or human cells and tissues after a compound
Resource: https://ntp.niehs.nih.gov/drugmatrix/

Up-regulated or higher (348):
Acadl Acads Acta2 Actl6a Adi1 Adora3 Akr1b1 Aldh16a1 Amacr Anapc11 Ankrd37 Anxa1 Anxa5 Apoe Aqp7 Arf5 Arhgdib Arpc1a Atp5f1d Atp5mc1 Atp5mc2 Atp5mc3 Atp5mf Atp5pb Atp5po
Atp6v0b Atp6v1c1 Atp6v1h Babam2 Banf1 Bdh2 Bola1 Bola3 Bsg C18h18orf32 C1h11orf58 C1h11orf98 C1qc C5h1orf210 Camk1 Capg Capn15 Cbr4 Cd302 Cd36 Cd63 Cdc50a Ces1c Ciao2a Cidea
Clcnka Clk4 Cltrn Cmbl Col4a1 Commd6 Cope Cops4 Cops9 Coq7 Cox14 Cox19 Cox5a Cox7a2l Cox7b Cox8b Cpa3 Creg1 Crem Cryab Crym Csrp1 Ctsh Ctsl Ctss
Cuta Cyb5b Cyp4a8 Dcn Dctpp1 Dcxr Defb1 Depp1 Dnpep Dohh Dpp7 Dpys Dram2 Dusp11 Dynll1 Eci3 Ehd2 Eif2s1 Eif3g Eif4a1 Eif5 Eln Ephx1 Ephx2 Erlin1
Erp29 Espn Exosc4 Fabp4 Fahd2a Fam76a Fasn Fbl Fbln5 Fbp1 Fbxw5 Fgf9 Fh Fmc1 Fmo1 Furin G0s2 Galnt11 Gamt Gclm Gdi2 Gem Glyatl2 Gnmt Gpha2
Gprc5c Gpx3 Grpel1 Gsta3 Gstp1 H1f0 Herpud1 Hexa Higd2a Hikeshi Hoga1 Hopx Hpn Hprt1 Hrg Hspa5 Hspa8 Hspe1 Iah1 Ibsp Idh3g Inhbe Inmt Isca1 Isoc2b
Isyna1 Itm2c Jagn1 Kdelr1 Kgd4 Khk Kifc1 Kmt2b Krt7 Lactb2 Lage3 Lamp1 Lamtor1 Lamtor4 Laptm4b Ldha Ldhal1 Ldhb Lyz2 Manf Mpc1 Mpst Mrpl14 Mrpl15 Mrpl16
Mrpl17 Mrpl28 Mrpl32 Mrpl9 Mrps23 Mrps25 Mrps33 Mrps7 Msrb1 Mtarc2 Myh9 Nat8f3 Naxd Naxe Ndufa10l1 Ndufb11 Ndufb8 Nedd8 Nherf1 Nipsnap1 Nlgn2 Npc2 Nsa2 Ntmt1 Nubp1
Nudt16l1 Numa1 Nupr1 Odc1 Ostf1 P4hb Papss1 Pbld1 Per1 Pfdn1 Pgrmc1 Pklr Pnpla2 Pnrc2 Polr2f Popdc2 Ppfia4 Ppie Ppp1ca Ppp1cc Prdx1 Prdx2 Prodh2 Prph Prxl2b
Psma2 Psma4 Psma6 Psmb10 Psmb3 Psmb7 Psmd12 Psmd13 Psmd4 Psme1 Psme2 Pttg1ip Rab11a Rack1 Rangrf Rarres2 RGD1561181 Rho Rhoc Rnaset2 Rnf139 Rnf7 Rnh1 Rpl10 Rpl10a
Rpl12 Rpl23 Rpl32 Rpl39 Rpl6 Rps10 Rps11 Rps15 Rps17 Rps19 Rps20 Rps3a Rps6 Rpsa Rtl8a S100a13 S100a1 S100a16 S100a4 Samm50 Sar1b Scn4a Scoc Sctr Sdf2l1 Selenbp1
Selenof Selenop Selenow Sephs2 Sertad1 Sft2d1 Slc22a1 Slc22a12 Slc25a20 Slc25a25 Slc25a3 Slc25a33 Slc31a2 Slc37a4 Slc3a1 Slc3a2 Slc48a1 Slc6a18 Slco4a1 Slpi Smad5 Snapin Sod1 Sparc Ssna1
Sub1 Tagln Taldo1 Tarbp2 Tbca Thap4 Timm13 Timm17b Timm23 Tmbim6 Tmem14c Tmem205 Tmem223 Tmem256 Tmem51 Tmlhe Tob2 Tpt1 Trappc2l Trappc6a Trir Tsc22d1 Tsc22d3 Tspan12 Tspan8
Tst Ttc1 Tuba1b Txn1 Txndc12 Txndc15 Txnip Tyrobp Uap1l1 Ucp1 Upb1 Uqcrc2 Use1 Usp2 Uxt Vim Vkorc1 Vps25 Vps29 Wdr12 Wfdc2 Ypel3

Down-regulated or lower (252):
Aadat, Abhd17c, Abhd8, Abi1, Acss2, Acy1, Adhfe1, Adss2, Aifm1, Ak3, Akr1a1, Akr7a3, Aldh6a1, Amfr, Ammecr1l, Anapc5, Ankrd13c, Apcs, Arf4, Arl2bp, Arl8b, As3mt, Asic3, Atp1b1, Atp5f1a,
Atp5f1c, Atp6v0e2, Atp6v1a, Atrnl1, Baat, Bach1, Bckdhb, Bkgd, Bnip3l, Btbd1, Bud31, C10h5orf15, C13h1orf115, C1qbp, C7h8orf82, Cd74, Cdk11bl1, Ceacam9, Cert1, Chd1l, Chpt1, Cib1, Cisd1, Clp1, Clpx,
Clta, Cltc, Cnn3, Cnot10, Coa5, Col4a5, Comt, Cotl1, Cryz, Cul3, Cux1-ps1, Cxxc5, Cycs, Cyp2e1, Ddx6, Dpp4, Dusp7, Dync1i2, Echdc2, Egln1, Ehd1, Ei24, Elovl1, Enpep, Eps8,
Ermp1, Esd, Ethe1, Etnk1, Fat1, Fth1, Gabarap, Galm, Gatm, Gbe1, Gc, Gclc, Ggh, Ghdc, Gipc2, Glod5, Glul, Gpm6a, Gspt1, Gsta2, Gstt3, Gucy1b2, Hao2, Hbs1l, Hdip1,
HIAT1, Hibadh, Hmgb1, Hnrnpk, Hnrnpm, Id2, Igfbp5, Irf2bpl, Ivns1abp, Kank1, Katnbl1, Kcna2, Kiaa1191, Krcc1, Lamp2, LOC103690178, LOC302085, LOC494529, LOC690109, Lrp2, Lrpap1, Lypla2, Lyplal1, Marchf6, Mavs,
Mcrip2, Mdh1, Mdh2, Mfn2, Mif, Mrfap1, Mrps35, Mrps5, Mxd4, Ndrg1, Ndufs6, Ndufv2, Nit1, Nnt, Nomo1, Nrep, Pabir1, Pacc1, Pah, Palm2akap2, Park7, Pcbp1, Pck1, Pdia3, Pecr,
Pgap6, Pgk1, Plau, Plbd2, Plpbp, Ppfibp1, Ppp2cb, Prelid1, Prkd3, Psat1, Psenen, Psmb4, Psmd2, Ptcd3, Ptpn11, Pts, Pyroxd2, Qki, Rab11fip5, Rab29, Rbbp6, Rbpms2, RGD1564906, Rheb, Rida,
Rita1, Rmnd5a, Rnasek, Rnf10, Rpl35a, Rps8, Rreb1, Rrp7a, Sdcbp, Sdhd, Secisbp2l, Serpini2, Sft2d2, Shmt2, Slc16a1, Slc22a2, Slc25a30, Slc25a4, Slc25a52, Slc4a4, Slc7a12, Slco1a8, Smtnl2, Snw1, Snx5,
Sod2, Son, Sorbs1, Sostdc1, Spp1, Spp2, Sptbn1, Srrm2, Stard7, Stt3b, Sult1c2a, Dst, Sumo3, Sypl1, Syvn1, Tacr1, Tceal8, Tff3, Tgoln2, Thada, Timm8a1, Tln2, Tm9sf2, Tmem183a, Tns1,
Tomm20, Tomm22, Trappc13, Trnt1, Tsen34, Tspan3, Tubb4b, Ubl3, UGT1A6, Umod, Uqcrh, Usp14, Vamp4, Vdac2, Vdac3, Vegfa, Vps51, Wbp2, Wdfy1, Wdr1, Wdr13, Wls, Wsb2, Ybx3, Zc3h15-ps3,
Zeb1, Zfp36l1

Gene set: Flutamide-15 mg/kg in Corn Oil-Rat-Kidney-0.25d
